Gene set: Buspirone
Species: Homo sapiens
Database: Enrichr library Proteomics Drug Atlas 2023
Set type: proteins whose abundance changes after treatment with a compound
Resource: https://www.nature.com/articles/s41587-022-01539-0

Up-regulated or higher (146):
MT1X, PRR3, HNRNPA3, PDAP1, PPP1R15B, GABRQ, PRR14L, HMGB1, RPL3L, TTLL4, ARMC7, RIPK2, CCDC170, HERPUD1, RPL29, RPS2, CDC42, CLIC1, CCT5, RPS26, ARL6IP6, GAPDH, EIF5A, JMJD4, ISCA2,
IPMK, COPS4, GID8, CNTNAP4, FAM193A, HPCAL4, MT2A, MT1E, ACTA1, NCKAP1L, MDH2, MPC2, ZNF721, MXRA7, CENPH, SNRPD2, MED7, ZNF658, MYH6, SYTL3, PDP2, SP100, RPS3A, RPL24, H1-4,
IMPDH2, RPS10, CCDC15, HMGA1, H1-2, LLPH, CCT8, ZNF354A, PLEKHH3, CD320, ODC1, NAA50, RPS7, PLEKHN1, TMEM179B, COMMD8, RGPD8, H1-5, NBPF20, RPL36AL, RPSA, RPL10, FBXO5, TFAP2A, RPL6,
RPL14, MED31, TUBA1A, BORCS5, GREB1L, PKM, RPS14, HSPA9, RAB28, JAGN1, CCNDBP1, HDAC5, BID, ILF3, LMNB1, DPY19L2, HSPA6, TUBB3, DYNLL1, UBXN2A, RPL23A, RPS16, TRAPPC3, SRSF3, SAXO6,
PFN1, RPL7A, NPM1, ZNF805, RPL18A, PEX5, BBS4, CHKA, PARK7, MICOS10, ARID5B, RPL36A, OGFRL1, TTC3, RPL26, TESK1, H1-3, FAU, POLR1D, UBE2C, DES, RPS27A, MCOLN1, KMT2B, TMSB10,
RPL13, AZGP1, KLF10, HSPD1, SLC6A17, EEF2, KSR2, RPL9, PLEKHG6, CAMK1, EIF4A1, IER2, ATP23, PA2G4, RPS25, LRRC58, COA5, MYNN, PCBP3, RPS20, RPL17

Down-regulated or lower (142):
AASDH, ADPRHL1, ANKRD36C, ARHGEF19, ARL8A, ARSG, AURKAIP1, B2M, BCL6, BDH2, BLOC1S3, BOK, BTBD7, C1QTNF3, C2CD3, CASTOR2, CCDC158, CCDC32, CCDC57, CCDC91, CD81, CDC42EP2, CEMIP, COA6, COL11A1,
COL14A1, CSNK2B, CST6, CYP4F11, DNAH6, DNAL4, DNM1, DOP1A, EIF2B4, EIF5A2, ELF4, ELL3, ENO1, F10, FAM124A, FBXO17, FHIT, FLNB, FRMD6, FTH1, FURIN, GDF15, GEMIN8, GGACT, GLRX,
GM2A, GON7, GPR107, HBA1, IAH1, IFRD1, IKBKG, IMMP2L, ITPRIPL2, KCNAB2, KITLG, LGALSL, LNX2, LRRC57, LRRK1, MED8, MIEF2, MISP3, MPDU1, MRPL33, MRPL51, MRPL57, NDFIP2, NEK2, NF1,
NLRX1, NMU, NR4A2, OSTM1, P4HA1, PCMTD1, PEX7, PHLPP2, PLCB4, PLK2, POFUT3, PPP1R2B, PRPF40B, PSMC1, R3HDM2, RAPGEF5, REV3L, RGN, RNASET2, RPL34, RPL36, RWDD2B, SDR39U1, SF3B4, SFXN5,
SLC12A4, SLC16A6, SLC25A40, SLC26A2, SLC30A7, SLC39A11, SLC6A8, SLC6A9, SMC1B, STAB1, STYK1, SYCP1, SYPL1, TAF10, TAF1D, TANK, TBC1D25, TICRR, TIMM8A, TIMM8B, TLCD4, TMCO4, TMEM231, TMOD2, TMT1A,
TMUB1, TNNC2, TP53, TPM2, TPM4, TRIM68, TUBAL3, TWSG1, UPF3A, WIPI1, XRCC5, ZNF236, ZNF264, ZNF362, ZNF428, ZNF771, ZNF823
